Organism: Homo sapiens
Source: Harmonizome dataset Tahoe Therapeutics Tahoe 100M Perturbation Atlas
Set type: drug perturbation
Association: gene-drug perturbation associations by differential expression of gene following drug perturbation
Measurement: gene expression by RNA-seq

Increased expression (100):
- VIM (vimentin)
- DTNA (dystrobrevin alpha)
- RPS6 (ribosomal protein S6)
- AKAP12 (A-kinase anchoring protein 12)
- RPS12 (ribosomal protein S12)
- HSP90AA1 (heat shock protein 90 alpha family class A member 1)
- RPL37A (ribosomal protein L37a)
- PBX3 (PBX homeobox 3)
- PLOD2 (procollagen-lysine,2-oxoglutarate 5-dioxygenase 2)
- RPS17 (ribosomal protein S17)
- LIMA1 (LIM domain and actin binding 1)
- SLC2A3 (solute carrier family 2 member 3)
- HSP90AB1 (heat shock protein 90 alpha family class B member 1)
- MSN (moesin)
- CXCL8 (C-X-C motif chemokine ligand 8)
- RPS8 (ribosomal protein S8)
- UBA6 (ubiquitin like modifier activating enzyme 6)
- LUC7L3 (LUC7 like 3 pre-mRNA splicing factor)
- NAP1L1 (nucleosome assembly protein 1 like 1)
- EXT1 (exostosin glycosyltransferase 1)
- NUP58 (nucleoporin 58)
- GLS2 (glutaminase 2)
- EIF3A (eukaryotic translation initiation factor 3 subunit A)
- ADAM9 (ADAM metallopeptidase domain 9)
- RPS3 (ribosomal protein S3)
- MT2A (metallothionein 2A)
- EPB41L2 (erythrocyte membrane protein band 4.1 like 2)
- ZNF292 (zinc finger protein 292)
- ITGB1 (integrin subunit beta 1)
- CALD1 (caldesmon 1)
- GBE1 (1,4-alpha-glucan branching enzyme 1)
- APLP2 (amyloid beta precursor like protein 2)
- PSMD14 (proteasome 26S subunit, non-ATPase 14)
- MALT1 (MALT1 paracaspase)
- ASPH (aspartate beta-hydroxylase)
- RASSF8 (Ras association domain family member 8)
- MARCHF4 (membrane associated ring-CH-type finger 4)
- P4HA1 (prolyl 4-hydroxylase subunit alpha 1)
- RPL23 (ribosomal protein L23)
- EFNA5 (ephrin A5)
- MAPKAP1 (MAPK associated protein 1)
- RNF145 (ring finger protein 145)
- RBM25 (RNA binding motif protein 25)
- RPS19 (ribosomal protein S19)
- SET (SET nuclear proto-oncogene)
- MAP2K1 (mitogen-activated protein kinase kinase 1)
- RAB8B (RAB8B, member RAS oncogene family)
- RPL5 (ribosomal protein L5)
- PRRC2C (proline rich coiled-coil 2C)
- PPP3CA (protein phosphatase 3 catalytic subunit alpha)
- UGCG (UDP-glucose ceramide glucosyltransferase)
- SRRM2 (serine/arginine repetitive matrix 2)
- PKM (pyruvate kinase M1/2)
- RSRC2 (arginine and serine rich coiled-coil 2)
- PPP1R15A (protein phosphatase 1 regulatory subunit 15A)
- CORO1C (coronin 1C)
- ANP32B (acidic nuclear phosphoprotein 32 family member B)
- UAP1 (UDP-N-acetylglucosamine pyrophosphorylase 1)
- BNIP3 (BCL2 interacting protein 3)
- ELL2 (elongation factor for RNA polymerase II 2)
- RPL26 (ribosomal protein L26)
- HNRNPA1 (heterogeneous nuclear ribonucleoprotein A1)
- YES1 (YES proto-oncogene 1, Src family tyrosine kinase)
- MYH9 (myosin heavy chain 9)
- RPS2 (ribosomal protein S2)
- TOP2A (DNA topoisomerase II alpha)
- TMSB10 (thymosin beta 10)
- RACK1 (receptor for activated C kinase 1)
- RPS18 (ribosomal protein S18)
- KHDRBS3 (KH RNA binding domain containing, signal transduction associated 3)
- DIAPH3 (diaphanous related formin 3)
- PRKCE (protein kinase C epsilon)
- HDGF (heparin binding growth factor)
- TLE4 (TLE family member 4, transcriptional corepressor)
- ETS1 (ETS proto-oncogene 1, transcription factor)
- OGT (O-linked N-acetylglucosamine (GlcNAc) transferase)
- HNRNPDL (heterogeneous nuclear ribonucleoprotein D like)
- RPLP1 (ribosomal protein lateral stalk subunit P1)
- TAF15 (TATA-box binding protein associated factor 15)
- SREK1 (splicing regulatory glutamic acid and lysine rich protein 1)
- TPM3 (tropomyosin 3)
- SAMD4A (sterile alpha motif domain containing 4A)
- KIF5B (kinesin family member 5B)
- KMT2E (lysine methyltransferase 2E (inactive))
- BRD2 (bromodomain containing 2)
- DENR (density regulated re-initiation and release factor)
- PDS5B (PDS5 cohesin associated factor B)
- ENKUR (enkurin, TRPC channel interacting protein)
- ITGA6 (integrin subunit alpha 6)
- ANKRD11 (ankyrin repeat domain 11)
- DLC1 (DLC1 Rho GTPase activating protein)
- SMAP1 (small ArfGAP 1)
- BNIP3L (BCL2 interacting protein 3 like)
- EEF2 (eukaryotic translation elongation factor 2)
- RPS14 (ribosomal protein S14)
- SPATS2L (spermatogenesis associated serine rich 2 like)
- DNAJB6 (DnaJ heat shock protein family (Hsp40) member B6)
- RTN4 (reticulon 4)
- PCBP2 (poly(rC) binding protein 2)
- HDAC9 (histone deacetylase 9)

Decreased expression (100):
- GAPDH (glyceraldehyde-3-phosphate dehydrogenase)
- ACTG1 (actin gamma 1)
- AHNAK (AHNAK nucleoprotein)
- HSPA5 (heat shock protein family A (Hsp70) member 5)
- PABPC1 (poly(A) binding protein cytoplasmic 1)
- FTL (ferritin light chain)
- HMGA1 (high mobility group AT-hook 1)
- CTSB (cathepsin B)
- VCL (vinculin)
- TRIO (trio Rho guanine nucleotide exchange factor)
- TPT1 (tumor protein, translationally-controlled 1)
- PTCHD4 (patched domain containing 4)
- LOC112694756 (uncharaterized LOC112694756)
- PLEKHA5 (pleckstrin homology domain containing A5)
- ABL2 (ABL proto-oncogene 2, non-receptor tyrosine kinase)
- RIGI (RNA sensor RIG-I)
- PDE4D (phosphodiesterase 4D)
- GPC6 (glypican 6)
- KDM3A (lysine demethylase 3A)
- H1-0 (H1.0 linker histone)
- NF1 (neurofibromin 1)
- ZFAND3 (zinc finger AN1-type containing 3)
- EMP1 (epithelial membrane protein 1)
- FN1 (fibronectin 1)
- FOXP1 (forkhead box P1)
- PRKG1 (protein kinase cGMP-dependent 1)
- NABP1 (nucleic acid binding protein 1)
- MMP12 (matrix metallopeptidase 12)
- CDK6 (cyclin dependent kinase 6)
- BTG1 (BTG anti-proliferation factor 1)
- ERBIN (erbb2 interacting protein)
- RBMS1 (RNA binding motif single stranded interacting protein 1)
- PTMA (prothymosin alpha)
- TRPS1 (transcriptional repressor GATA binding 1)
- DDX5 (DEAD-box helicase 5)
- VDAC1 (voltage dependent anion channel 1)
- ZNF217 (zinc finger protein 217)
- CANX (calnexin)
- BRIP1 (BRCA1 interacting DNA helicase 1)
- DPYD (dihydropyrimidine dehydrogenase)
- APP (amyloid beta precursor protein)
- MDM2 (MDM2 proto-oncogene)
- GNB1 (G protein subunit beta 1)
- HMGB1 (high mobility group box 1)
- FNDC3B (fibronectin type III domain containing 3B)
- NTM (neurotrimin)
- MAP4 (microtubule associated protein 4)
- VPS13B (vacuolar protein sorting 13 homolog B)
- RNF213 (ring finger protein 213)
- LPP (LIM domain containing preferred translocation partner in lipoma)
- FUS (FUS DNA/RNA binding protein)
- POLR2A (RNA polymerase II subunit A)
- STAT1 (signal transducer and activator of transcription 1)
- HLA-E (major histocompatibility complex, class I, E)
- UBC (ubiquitin C)
- MAP4K4 (mitogen-activated protein kinase kinase kinase kinase 4)
- TXNRD1 (thioredoxin reductase 1)
- IFI16 (interferon gamma inducible protein 16)
- HNRNPK (heterogeneous nuclear ribonucleoprotein K)
- IQGAP1 (IQ motif containing GTPase activating protein 1)
- HDLBP (high density lipoprotein binding protein)
- PPP1CC (protein phosphatase 1 catalytic subunit gamma)
- MSR1 (macrophage scavenger receptor 1)
- KYNU (kynureninase)
- RPL6 (ribosomal protein L6)
- ARF1 (ARF GTPase 1)
- TUBB (tubulin beta class I)
- RALY (RALY heterogeneous nuclear ribonucleoprotein)
- BMAL2 (basic helix-loop-helix ARNT like 2)
- SMURF2 (SMAD specific E3 ubiquitin protein ligase 2)
- LTN1 (listerin E3 ubiquitin protein ligase 1)
- EGR1 (early growth response 1)
- ATXN1 (ataxin 1)
- RPL8 (ribosomal protein L8)
- ARPC2 (actin related protein 2/3 complex subunit 2)
- MICAL2 (microtubule associated monooxygenase, calponin and LIM domain containing 2)
- IER3 (immediate early response 3)
- RBM39 (RNA binding motif protein 39)
- PLCB1 (phospholipase C beta 1)
- TM4SF1 (transmembrane 4 L six family member 1)
- NAMPT (nicotinamide phosphoribosyltransferase)
- EIF1 (eukaryotic translation initiation factor 1)
- KPNB1 (karyopherin subunit beta 1)
- FLNA (filamin A)
- SLC5A3 (solute carrier family 5 member 3)
- RPL38 (ribosomal protein L38)
- ETV6 (ETS variant transcription factor 6)
- RPL14 (ribosomal protein L14)
- CDK12 (cyclin dependent kinase 12)
- RAI14 (retinoic acid induced 14)
- STAU1 (staufen double-stranded RNA binding protein 1)
- FBN2 (fibrillin 2)
- CUX1 (cut like homeobox 1)
- NEDD4L (NEDD4 like E3 ubiquitin protein ligase)
- SPDYA (speedy/RINGO cell cycle regulator family member A)
- PRSS23 (serine protease 23)
- SAMD3 (sterile alpha motif domain containing 3)
- NIPBL (NIPBL cohesin loading factor)
- RAB7A (RAB7A, member RAS oncogene family)
- ZC3HAV1 (zinc finger CCCH-type containing, antiviral 1)

Gene list: Pravastatin (sodium)_LOX-IMVI
Pravastatin (sodium) perturbation in LOX-IMVI cell line (Tahoe Therapeutics)
